CPC006 SNGM 6H-sid 26681509-88.8
Homo sapiens, Enrichr library LINCS L1000 Chem Pert

Set type: genes differentially expressed after treatment with a drug or compound
Resource: https://clue.io/

Up-regulated or higher (74):
ITGB3BP ASS1 ARID4B XPNPEP3 KIF5C HNRNPA3 ZNF287 BCAT1 TCF21 ING1 ZNF79 BTN2A2 PLCB3 ATP1A1 EXT1 NPBWR2 ATXN10 DLEU2 CLDN7 DYNC2LI1 ERLIN1 ATP5PD ZNHIT2 BAX DERA
FAM234B SGCB ZNHIT6 ASMT CALR CDH3 SRCAP GCAT APEH PTK2B EMG1 VWA7 MLEC ZNF783 FBXL12 CDK10 INF2 ARHGEF18 ST3GAL6 ITGB3 REX1BD CCL5 RARB ARID1A ERG
UBQLN2 ECEL1 C2CD5 NR2F6 PNLIPRP2 EHMT1 TOP2A GREM2 GAR1 BABAM2 CEP104 IGFBP1 EPS8 NTRK2 LHFPL6 BCL2L10 AGO2 AAGAB PMPCA ASRGL1 RAB15 DDX18 CHRDL1 EBNA1BP2

Down-regulated or lower (97):
- AADAC (arylacetamide deacetylase)
- ABCD3 (ATP binding cassette subfamily D member 3)
- ACRV1 (acrosomal vesicle protein 1)
- ACTB (actin beta)
- ADCK2 (aarF domain containing kinase 2)
- AJAP1 (adherens junctions associated protein 1)
- ALDH9A1 (aldehyde dehydrogenase 9 family member A1)
- ALDOA (aldolase, fructose-bisphosphate A)
- ALX3 (ALX homeobox 3)
- AMPH (amphiphysin)
- ANAPC5 (anaphase promoting complex subunit 5)
- APBB2 (amyloid beta precursor protein binding family B member 2)
- ARID1A (AT-rich interaction domain 1A)
- ARSD (arylsulfatase D)
- ATP2A3 (ATPase sarcoplasmic/endoplasmic reticulum Ca2+ transporting 3)
- ATP2B2 (ATPase plasma membrane Ca2+ transporting 2)
- ATP8B2 (ATPase phospholipid transporting 8B2)
- BECN1 (beclin 1)
- C5 (complement C5)
- CA5BP1 (carbonic anhydrase 5B pseudogene 1)
- CARTPT (CART prepropeptide)
- CAST (calpastatin)
- CCDC30 (coiled-coil domain containing 30)
- CCKBR (cholecystokinin B receptor)
- CCNC (cyclin C)
- CCT8L2 (chaperonin containing TCP1 subunit 8 like 2)
- CD3E (CD3 epsilon subunit of T-cell receptor complex)
- CDC42 (cell division cycle 42)
- CDK5R1 (cyclin dependent kinase 5 regulatory subunit 1)
- CDKN2A (cyclin dependent kinase inhibitor 2A)
- CES3 (carboxylesterase 3)
- CLEC1B (C-type lectin domain family 1 member B)
- CLEC2B (C-type lectin domain family 2 member B)
- COX7A2 (cytochrome c oxidase subunit 7A2)
- CPM (carboxypeptidase M)
- DDB1 (damage specific DNA binding protein 1)
- DHRS2 (dehydrogenase/reductase 2)
- DNAJB1 (DnaJ heat shock protein family (Hsp40) member B1)
- DPY19L2P2 (DPY19L2 pseudogene 2)
- DRD1 (dopamine receptor D1)
- DSP (desmoplakin)
- DUSP3 (dual specificity phosphatase 3)
- DUSP7 (dual specificity phosphatase 7)
- ELK4 (ETS transcription factor ELK4)
- EPB41L1 (erythrocyte membrane protein band 4.1 like 1)
- EPHX2 (epoxide hydrolase 2)
- ETF1 (eukaryotic translation termination factor 1)
- FBXW10B (F-box and WD repeat domain containing 10B)
- GBP1 (guanylate binding protein 1)
- GINS2 (GINS complex subunit 2)
- GM2A (ganglioside GM2 activator)
- HHEX (hematopoietically expressed homeobox)
- HTR3A (5-hydroxytryptamine receptor 3A)
- IER3 (immediate early response 3)
- IL6ST (interleukin 6 cytokine family signal transducer)
- INPP5B (inositol polyphosphate-5-phosphatase B)
- ISL1 (ISL LIM homeobox 1)
- ITCH (itchy E3 ubiquitin protein ligase)
- KCND3 (potassium voltage-gated channel subfamily D member 3)
- KDM4A (lysine demethylase 4A)
- KLHL22 (kelch like family member 22)
- LHCGR (luteinizing hormone/choriogonadotropin receptor)
- LIG3 (DNA ligase 3)
- MCTP1 (multiple C2 and transmembrane domain containing 1)
- MYL9 (myosin light chain 9)
- NALF2 (NALCN channel auxiliary factor 2)
- NFIL3 (nuclear factor, interleukin 3 regulated)
- NHLRC2 (NHL repeat containing 2)
- NQO2 (N-ribosyldihydronicotinamide:quinone dehydrogenase 2)
- NRAS (NRAS proto-oncogene, GTPase)
- OXCT1 (3-oxoacid CoA-transferase 1)
- PDE4DIP (phosphodiesterase 4D interacting protein)
- PLEKHH3 (pleckstrin homology, MyTH4 and FERM domain containing H3)
- PMS2P3 (PMS1 homolog 2, mismatch repair system component pseudogene 3)
- PPP1CA (protein phosphatase 1 catalytic subunit alpha)
- PRAF2 (PRA1 domain family member 2)
- PSG3 (pregnancy specific beta-1-glycoprotein 3)
- PTK2B (protein tyrosine kinase 2 beta)
- PTPRA (protein tyrosine phosphatase receptor type A)
- PYGO1 (pygopus family PHD finger 1)
- RECK (reversion inducing cysteine rich protein with kazal motifs)
- RFPL2 (ret finger protein like 2)
- RFX1 (regulatory factor X1)
- SEC61A2 (SEC61 translocon subunit alpha 2)
- SLC29A1 (solute carrier family 29 member 1 (Augustine blood group))
- SLC38A7 (solute carrier family 38 member 7)
- SMYD3 (SET and MYND domain containing 3)
- SNTB2 (syntrophin beta 2)
- SPAG7 (sperm associated antigen 7)
- SPINK2 (serine peptidase inhibitor Kazal type 2)
- TAPBPL (TAP binding protein like)
- TCTN1 (tectonic family member 1)
- TGM2 (transglutaminase 2)
- UGDH (UDP-glucose 6-dehydrogenase)
- XBP1 (X-box binding protein 1)
- ZNF10 (zinc finger protein 10)
- ZNF287 (zinc finger protein 287)
